Gene set: CPC001 VCAP 6H-nafadotride-10.0
Species: Homo sapiens
Database: Enrichr library LINCS L1000 Chem Pert
Set type: genes differentially expressed after treatment with a drug or compound
Resource: https://clue.io/

Up-regulated or higher (6):
ADRA1A APOOL CPNE6 HTR3A ITGB1BP1 NFKBIB

Down-regulated or lower (6):
CDC14B, CRK, ENPP1, GJD2, HCG4B, KLHL26
